# VASOPRESSIN

Organism: Mus musculus
Source: PTMsigDB
Category: sites that change under a treatment, curated by PhosphoSitePlus

Proteins with sites that go up (4):
- Mapk1 (mitogen-activated protein kinase 1): T183 up; Y185 up; PMID 14963034, 19289471
- Mapk3 (mitogen-activated protein kinase 3): T203 up; Y205 up; PMID 14963034, 19289471
- Prkd1 (protein kinase D1): S916 up; PMID 14963034, 11514571, 19289471
- Ptk2 (PTK2 protein tyrosine kinase 2): Y397 up; PMID 15845548, 11279163; Y615 up; PMID 11279163, 14963034
